K562 BMS-536924 1ΜM 24H
Homo sapiens, Enrichr library Sciplex Drug Perturbation Signatures 2025

Set type: genes differentially expressed after treatment with a drug or compound
Resource: https://jaspar.elixir.no/

Up-regulated or higher (497):
ABCC1, ABHD18, ABL1, ACACA, ADAMTS3, ADCY8, ADGRE5, ADGRV1, ADIPOR2, AFF1, AFG1L, AGAP1, AGO3, AK1, AK3, ANAPC5, ANTXR2, AP1G1, AP2M1, APRT, ARFGEF1, ARHGAP11B, ARHGAP21, ARHGAP6, ARHGEF12,
ARL15, ARPC3, ASAP1, ASCC1, ASCC3, ASPM, ASXL2, ATAD2, ATG4B, ATM, ATP11B, ATP2B1, ATP2B4, ATP5F1B, ATP5PF, ATRX, ATXN2L, ATXN7L1, BABAM2, BAZ1A, BAZ2B, BCR, BMS1, BOD1L1, BRAF,
BRCA1, BRD4, BRIP1, BRIX1, BTBD7, BTRC, BUB1, BUB1B, CA8, CAMKMT, CAP1, CAPN1, CAPN15, CAPZA1, CARNMT1, CAVIN2, CCDC6, CCND3, CCNT1, CCNY, CD2AP, CDKAL1, CELF1, CENPT, CEP85L,
CERS6, CHAF1A, CHCHD3, CHD8, CHML, CHORDC1, CHTF8, CLASP2, CLNS1A, CMC1, CMC2, CMC4, CNBP, CNST, COLGALT2, COX6A1, CPAP, CPED1, CR1L, CSNK1A1, CTDSPL2, CUL3, CUL4A, CYB5B, CYP20A1,
CYRIB, DCHS2, DDX10, DENND1B, DERL1, DHCR7, DHX34, DHX57, DIAPH1, DMD, DMXL1, DNAH14, DNAJC11, DNMT3B, DOCK11, DSCAM, DSTYK, DYNC2I1, EDEM3, EEA1, EIF3A, EIF3I, EIF4G2, ELMOD3, ELOVL6,
ELP2, ELP4, ENPP3, EPB41L2, ERBIN, ERC1, ERC2, ESYT1, EXOC6, EZR, FAF1, FAM13A, FAM178B, FAM222B, FANCA, FARP2, FARS2, FBXL20, FBXO11, FBXW8, FERMT3, FGF13, FNBP4, FOXO3, FSCN1,
GABRG3, GALK2, GALNTL6, GATAD2A, GBE1, GCN1, GEN1, GIGYF2, GLYAT, GMPR, GNAQ, GOLGA2, GOLGA4, GOPC, GPSM2, GSE1, GSK3B, GSPT1, GTF2IRD1, HAUS2, HBE1, HBG1, HBG2, HEATR5B, HIBADH,
HIBCH, HIKESHI, HMBOX1, HNRNPD, HNRNPLL, HPCAL1, HSP90B1, HSPA13, HSPA4L, IARS1, IDH2, IFT74, IGF2BP3, IMMP2L, IMPDH2, INSIG1, IPO7, IQCB1, ISG20L2, ITGA2B, JUP, KANSL3, KAT6A, KCNAB2, KCTD9,
KDM2B, KDM6A, KEL, KIAA1958, KIF2C, KLHL8, KMT2A, LAMP2, LARP4, LARP4B, LARS1, LATS1, LDHA, LDLR, LEPROT, LIMK2, LIMS1, LIN54, LNPK, LOC112694756, LOXL2, LRRC47, LTAP1, LTBP1, LYPLA1,
MACO1, MAN1A1, MAP3K5, MAPK8, MAPKAP1, MARCHF3, MBNL2, MCAM, MCM4, MDC1, MDH1, MDK, MED15, MED27, MFSD12, MGAT5, MINK1, MKI67, MKNK2, MND1, MRPS25, MRPS5, MRRF, MTCH2, MTDH,
MTHFD1L, MUSK, MYADM, MYO1D, MYO9A, MYOM1, N4BP2, NAP1L1, NBAS, NBEAL1, NBR1, NCALD, NCOA1, NDRG3, NEK7, NENF, NFATC2IP, NFATC3, NFIA, NFRKB, NFYC, NKTR, NLRP1, NMNAT1, NOSTRIN,
NPLOC4, NSMAF, NSMCE2, NUBPL, NUCKS1, NUFIP2, NUP160, NUP205, OLA1, OSBPL5, OXNAD1, P2RX1, P4HA1, PABPC1, PAN3, PAXIP1, PCDH9, PCDHB16, PCMT1, PCSK6, PDCD10, PDCD11, PDE8A, PDIA6, PDLIM1,
PDZD8, PEAK1, PFKFB4, PHF14, PHKB, PHRF1, PIBF1, PIGL, PIK3CB, PIP4K2A, PLA2G12A, PLCL1, PLEC, POLD1, POLR2D, POT1, PPIB, PPP2R5C, PRELID2, PRKCA, PRKCB, PRKDC, PROS1, PRRC2B, PSMA1,
PSMB1, PSMD13, PSMD4, PTGES2, PTGES3, PTH2R, PTK2B, PTPN1, PTPN7, RAB31, RAD23A, RAD51B, RANBP3, RAP1B, RAPGEF1, RARS1, RB1CC1, RBM25, RBM28, RERE, REV1, RFX2, RFX7, RINT1, RNASE3,
RNF157, RNF215, RNF217, RNF24, RNF38, RORA, RPL14, RPL35A, RPL5, RPLP2, RPS11, RPS21, RPS23, RPS8, RRM1, RSF1, RSRC2, RSRP1, RUNX1, RYBP, S100PBP, SAMD4A, SCAF8, SCAMP3, SCFD2,
SCMH1, SDCBP, SEC24C, SEL1L3, SEM1, SERPINH1, SET, SETD5, SF3B3, SH3BGRL3, SHLD2, SHPRH, SINHCAF, SLA2, SLBP, SLC25A37, SLC25A42, SLC35D4, SLC6A8, SLC7A1, SLC9A8, SMARCC1, SMG7, SPAG9, SPATS2L,
SPG11, SPG7, SREBF1, SREBF2, SSB, SSR2, ST6GAL1, STAT5B, STAU1, STON2, STRBP, STXBP5, SUPT6H, SUSD6, SWI5, SYK, SYNCRIP, TAF1, TAPT1, TAX1BP1, TBC1D5, TBL1X, TCERG1, TCF12, TCF3,
TDRD3, TFDP2, TFPI, THOC1, TLK2, TMC6, TMEM108, TMEM117, TMEM135, TMEM165, TMOD1, TMX4, TOB2, TOX4, TPI1, TPR, TRA2B, TRIM24, TRIM28, TRUB2, TSC22D4, TSEN2, TTC17, TTF1, TUBA1B,
TWSG1, TYW1B, UBA2, UBAC2, UBE2B, UBE2M, UBN1, UBTF, UBXN7, UPF2, UQCRH, URM1, USP15, USP20, USP33, USP4, USP6NL, USP9X, VPS13A, VPS26A, VPS54, WAC, WDHD1, WDPCP, WDR26,
WDR37, WDR4, WEE1, WWP2, XKR3, XRCC2, XRRA1, YIF1B, YWHAB, ZBTB11, ZBTB20, ZDHHC14, ZEB2, ZFAND6, ZKSCAN1, ZMYND11, ZNF121, ZNF41, ZNF445, ZNF451, ZNF644, ZNF84

Down-regulated or lower (499):
GON4L, SBF2, IP6K2, RHEB, EIF4G1, SPTLC2, ARIH2, ING3, TOP2A, SPTBN1, AP2B1, VAPA, USP34, PDCD6IP, AVL9, CALN1, PPA1, ARIH1, SEMA3A, SOS1, RICTOR, INTS2, PIAS1, PIK3C3, DEAF1,
SEC31A, SEPTIN9, SNX13, CDK5RAP1, RPS25, DDX52, DNAJC1, PRRC2C, ECPAS, STK40, EEF1D, BRPF3, PTER, TPST2, PTBP3, CTNNA1, PRPF40B, ANKRD27, MFHAS1, SOX5, TPCN1, ARHGEF2, DCP2, ARID4B, PARD3B,
SRSF10, SELENOI, CCT4, RPL34, FBXL2, HS3ST3A1, ODR4, COG5, JAK2, SLC25A21, NR2C2, CCDC57, FUCA2, APLP2, HDAC1, ZNF800, RHOH, RDX, SLC19A1, RPS16, UBE2H, RPS5, CREB1, UBA6, NEMP1,
MTOR, KAT6B, ERN1, SON, LMBR1, HIP1, SLC20A1, GTF2I, RAB10, USP40, SLC2A3, FXR1, QSER1, SRBD1, SND1, SORCS1, NCAPG2, TFRC, PSMD8, CHST11, TXNRD1, TRAK1, EIF2B3, SCFD1, CBFA2T3,
USP32, NLK, GNB1, ENO1, AKAP9, TMOD3, PBK, OSBPL9, CHD4, AHCYL1, ZKSCAN5, PSMD5, EIF2S3, NFX1, BMP2K, SNX24, TPX2, POLA1, MAPK14, INTS9, SIK2, PARVB, TSC22D2, PRAME, INO80,
ANKRD12, USP24, SMAD3, TLK1, EDARADD, TUBB, TMEM156, RNF144A, AHCYL2, FOXJ3, RNF111, VPS13D, MAST2, HDAC3, AGPS, PIP5K1B, SRPK2, CRPPA, XRCC5, KLHL22, ALG13, ETV6, GFPT1, UBE2K, RPS6KA3,
NONO, MYDGF, USP48, ANKRD11, FBXO42, MDM2, HECTD4, FAM193A, TCOF1, LUZP1, NCOA2, ZMYM4, HERC2, SSBP2, GLUL, PDIA3, R3HDM2, CLCN7, PACSIN2, UBR4, KHDC1, PI4KA, AGPAT3, SIN3A, MCM3AP,
RAD18, ACTR3C, ELOF1, ZCCHC10, MAGT1, CLIP1, ASPH, TBCE, TRPM7, HDAC8, MKLN1, UBE2D2, MELK, ERP44, ACAP2, HP1BP3, ADD3, RCOR3, CCNB1IP1, CPSF7, PARN, DDX46, TMCC1, THRAP3, UIMC1,
SSH2, KIAA1586, SFPQ, ZNF83, LPCAT3, PLOD1, SLC9A1, DCAF5, NACA, EXOC4, CTBP2, MDH2, FBXL17, SLC22A23, FDFT1, ZNF638, UBE4B, GTF3C4, COPS5, CEP295, TAOK3, RELN, ZCCHC7, FOXK2, PACS1,
PKN2, GNPDA1, GATAD2B, PHC3, TENM1, ACBD3, PRKCSH, TNRC6B, XRN2, TCF7L2, MAP7D3, NFE2L2, MRPL41, CBX1, SLC4A2, GPHN, VMP1, NDUFS1, FANCD2, RNF168, GNA13, HADHB, ZCCHC8, MYLIP, IMMT,
POLG2, SEC24B, FAM13B, BCAT1, RPL19, GART, SPRED2, CEP350, NUMA1, FUBP1, ORAI2, SLMAP, KIF13B, CNTN5, YLPM1, RBM15, TRAPPC9, PMPCA, FHIT, BICD1, HELZ, MARK3, GTF2E2, TGFBR3, RLF,
SPIRE1, GULP1, HSP90AA1, CNOT1, SLC25A1, LSM8, STX12, CNKSR3, UBE2L3, ALDH1A2, NUP58, XRCC4, DOT1L, GPATCH4, CSE1L, FAR1, DOCK8, MSI2, MRPS27, RAB11FIP1, SCG3, SLC7A6, NVL, EVL, RABGAP1L,
PRMT3, HMGCL, FZR1, GPATCH8, ZNF609, CLOCK, H2AC6, PHF21A, ZCCHC14, NAV1, MED12, NEBL, MEIS2, RALA, AATF, BACH2, NIBAN1, DDX18, SCN9A, SCARB2, XPO4, PPP6R2, POTEF, TRAPPC8, SIPA1L1,
KLHDC10, KANK2, MYO18B, ATP6V1E1, TBC1D14, ARRB1, ANKRD17, ZNF148, CDC42BPA, GOT2, PPP2R5E, CDK6, FOXP1, CDC42SE2, INPP5B, AARS1, PTMA, TIAM2, PTPN2, CENPP, TNPO1, IGF2BP2, RPL27A, RRP12, PICALM,
TNFRSF10A, NMU, FBXW11, DLG1, PCM1, GAB2, ZGRF1, PUM1, SYNGAP1, KIF14, WDR70, RNF138, TASOR2, TOP6BL, MTFR1, PPHLN1, H4C3, ADGRB3, PTPRA, TAF2, TIMP1, MBTD1, IQGAP1, ANP32B, TRIT1,
YWHAQ, MEF2C, LRRFIP2, TCFL5, DHX29, USP25, PHACTR4, FAM234A, RIPOR3, KDM5B, EIF3E, RAD54L2, CPSF6, CLASP1, SACK1A, SMURF1, PPM1H, RPS24, N4BP2L2, DLK1, TERF2, DHDDS, VKORC1L1, CEP85, ZWILCH,
SEPTIN11, RBBP4, KRIT1, BST2, RFC2, USP3, EGLN1, DEK, NF1, EPB41, KIF1B, STAT3, TUSC3, GATA1, NUP153, CRKL, LRPPRC, GRB2, TBL1XR1, RHBDD2, SAP130, SLC10A7, CSNK1G2, PPP1R9B, TMEM41B,
TRAPPC10, FLNB, PHACTR2, HNRNPU, RPSA, UBE2G1, MYO3B, MCCC1, KAT2B, DRC8, EIF3B, AAK1, PDIA4, SMG1, MYO9B, TNKS, BCAS3, MYB, ZZEF1, ATAD5, LPIN2, LIN52, MBNL1, KHDRBS1, SNX29,
SSBP3, GCLM, ARFGEF2, SIPA1L3, SPPL2A, VTA1, DENND5A, ANKIB1, RFWD3, SKIC3, TNRC6A, MCU, UPF3B, SLC38A10, CDC27, DNMT1, CNTNAP2, ZFR, GGA2, CNOT4, SNRPD2, DNM2, DDX39B, MAPK1, COMT,
PDXK, GPC5, NUP210, PTBP2, CCP110, IQGAP2, BLTP3A, RBM14-RBM4, RNGTT, SIL1, SPATA17, COPB1, MRTFA, NIPSNAP2, DYNC1H1, CCDC12, KPNA6, HSPA5, PRDX1, GSTP1, KDM2A, TMEM209, TOMM70, ABL2
